Gene list: CRCGN012_HEPG2_24H:H20
Species: Homo sapiens
Database: Harmonizome dataset Carcinogenome Chemical Perturbation Carcinogenicity Signatures
Description: bisphenol-a 19.8 um perturbation at 24 h in HEPG2 (Carcinogenome)
Set type: small molecule perturbation
Association: gene-small molecule perturbation associations by differential expression of gene following small molecule perturbation
Measurement: gene expression by L1000 assay

Increased expression (19):
- EPHB2 (EPH receptor B2)
- ABHD4 (abhydrolase domain containing 4, N-acyl phospholipase B)
- CHMP6 (charged multivesicular body protein 6)
- MINDY1 (MINDY lysine 48 deubiquitinase 1)
- PRKCH (protein kinase C eta)
- GFOD1 (Gfo/Idh/MocA-like oxidoreductase domain containing 1)
- INPP4B (inositol polyphosphate-4-phosphatase type II B)
- CSK (C-terminal Src kinase)
- NUDT9 (nudix hydrolase 9)
- JADE2 (jade family PHD finger 2)
- TLR4 (toll like receptor 4)
- DHDDS (dehydrodolichyl diphosphate synthase subunit)
- SMARCD2 (SWI/SNF related BAF chromatin remodeling complex subunit D2)
- E2F2 (E2F transcription factor 2)
- MAPKAPK2 (MAPK activated protein kinase 2)
- UGDH (UDP-glucose 6-dehydrogenase)
- PFKL (phosphofructokinase, liver type)
- WDTC1 (WD and tetratricopeptide repeats 1)
- IKBKE (inhibitor of nuclear factor kappa B kinase subunit epsilon)

Decreased expression (21):
CCNB2, KDM3A, CDKN1B, IARS2, ST6GALNAC2, GOLT1B, CDC20, ZNF586, LAP3, ADI1, PCNA, HMGCS1, RAI14, ZMIZ1, PSRC1, DNM1L, TLCD3A, MAP7, PEG10, MAP4K4, EGF
